# Systems-Level Astrocytoma Resveratrol Delaying GSE117620 2

Organism: Homo sapiens
Source: Enrichr library RNAseq Automatic GEO Signatures Human
Set type: genes differentially expressed between conditions of a GEO RNA-seq study

Up-regulated or higher (250):
AASS ABI2 ABL2 AC009237.17 AC009238.7 AC234582.1 ADAMTS6 AFF4 AHCTF1 AKAP11 AKT3 ALG11 AMIGO3 ANKRD18EP ANKRD34A ANO8 AP1M2 APC ARFGEF3 ARHGAP20 ARHGAP5 ASCC3 ATP11A ATP11B ATP7A
ATR BDP1 BRCA2 BRWD3 BTAF1 CACNA1A CACNB4 CAMSAP2 CCDC138 CCDC144A CCDC186 CCNE2 CD274 CDK18 CDKL5 CEP170 CEP350 CEP85L CERS6 CHIC1 CMTR2 CNTLN COL12A1 COL4A6 CPEB4
CREB1 DENND1B DGKH DICER1 DMXL1 DMXL2 DOCK11 DOP1A DPF3 DPY19L3 EDEM3 EEF1DP3 EGFR EHBP1 ENTPD1 EPHA5 FAM135A FAM13B FAM20A FBLN7 FBXL17 FEM1B FER FIGN FKTN
FMNL2 FNBP1L FOXO1 GABRP GALNT5 GLIS3 GNPTAB GP1BB GPR135 HCRTR1 HEATR1 HPS3 HS3ST3B1 IL1RAPL1 IL7R INTU IREB2 ITSN1 JMJD1C KANSL1L KCNIP4 KCTD16 KIAA0825 KIAA1217 KIAA1958
KLHL29 KRT87P LRCH2 LRP6 LRRC2 LRRK1 LYPD6B LYST MAGI1 MAP3K1 MAP3K9 MARCHF1 MARVELD2 MBLAC2 MCTP2 MED14 MIB1 MID1 MKLN1 MMP25 MON2 MYO16 MYO1E MYOCD MYSM1
NAV3 NBEAL1 NBEAL2 NCOA3 NEDD9 NHS NHSL2 NIPAL2 NLK NOTCH2NLA NPAT NR3C2 NRIP1 NUAK2 NUFIP2 NUP155 NUP210 NYAP1 OR2C3 OVCH2 PAG1 PANX1 PAPPA PAXBP1 PDE3A
PDE4D PDE5A PDGFD PEDS1-UBE2V1 PFN1P2 PIEZO2 PIGN PIK3C2A PKD1P1 PKD1P5 PKP4 PLCE1 PLEKHA8 PLEKHH2 PLPPR3 PLXNB3 PPM1E PPP1R12B PPP4R4 PRKG1 PRMT3 PRUNE2 PTGER1 PTPN4 RAB27B
RANBP2 REV3L RGPD8 RICTOR RIF1 RIMKLB RNPC3 RP11-274B21.12 RP11-424C20.2 RP11-603J24.9 RP11-777B9.5 RP11-958N24.1 RPL23AP7 SCN3A SCN9A SEC14L5 SECISBP2L SERTAD2 SLC4A4 SLC8A1 SLFNL1 SLMAP SMCHD1 SMG1P3 SOS1
SPAG9 SPEG SPRY1 SS18L1 SVIL SYDE2 SYNJ1 SYT14 TAF2 TAOK1 TEAD1 TET1 TLR4 TMEM161B TMEM184C TRERF1 TRIM33 TRIM44 TRIM52 TRIO TTC3P1 TXNDC16 UBR3 UBXN2B UFL1
URB1 USP24 USP34 UTRN VPS13A WDFY2 WDR7 WWC1 WWC2 ZC3H12B ZDBF2 ZDHHC15 ZFC3H1 ZFHX4 ZFYVE16 ZGRF1 ZNF493 ZNF507 ZNF641 ZNF654 ZNF800 ZNF813 ZNF891 ZNRF2P2 ZYG11B

Down-regulated or lower (250):
H1-2, ATP1A2, MCEE, MGST1, CIAPIN1, RPL10A, ATP5PO, CMSS1, LGALS1, RPS10, SWI5, COX7B, B3GALT4, RPS12, RPL34, RP11-423H2.1, WDR46, PMS2P1, ATP5MG, QPCT, UBE2L3, DHRS2, FAU, RPLP2, RPL38,
PBDC1, PSMD4, OST4, PDRG1, TUBA4A, AL513523.2, RPS27A, LMAN2, HINT2, RPL35A, B9D1, GNPTG, MTG1, USF1, MYL6, B9D2, RPL29, PMS2P10, RPS26, SERHL2, BTG1, DNAJC7, BUD31, NFKBIE, TENT5C,
ZFAND2B, CCDC12, MED11, POLR1C, DGKG, ZBTB22, TWF2, ATP5F1E, TIMM17B, CNP, TMEM120A, SNW1, ATP5MJ, TMEM208, RPL23, COA3, CTD-2369P2.12, ZMAT5, EIF3K, PIH1D1, MTRNR2L11, PPP1CA, SSU72, EDEM2, PSMB4,
UQCRH, ABCF1, BLVRB, TRAPPC3, UBL5, RBX1, NINJ1, TRAPPC2B, NELFE, TSR2, C19orf33, ANKRD37, DIABLO, VRK3, CFAP68, SQOR, PMM1, COX6A1, RPL17, NDUFA13, CNPY2, SOD1, PRR13, CZIB, TMEM141,
ZDHHC14, BCDIN3D, C11orf98, APOM, SPPL3, HES1, NDUFB11, SNTA1, POLR2J, UBOX5, CXCR5, SMIM7, HINT1, RPS17, NOP10, RPL27A, MRPL27, SAE1, PRADC1, LGMN, TMED3, RP11-514P8.6, NDUFS3, DBI, ATRAID,
CUEDC2, PAK1, NAA38, POLR2G, MRPL54, ZMYND15, TMSB10, ILF2, PDZD11, ARF5, MRPL14, UBB, NSMCE1, CYSTM1, PLLP, DGUOK, TMT1B, ZNF140, RPL30, MSRB2, ECH1, RPL41, GSTO1, C12orf57, PLEKHO1,
MRPL51, CBR1, CIRSR, CWC15, MT-ND6, SAT2, EIF4EBP1, CTC-487M23.8, ACOT13, TIMM22, HVCN1, RPS25, GPSM3, ELOB, AC145212.1, CTNNBIP1, RPL31, ELP5, UXT, COX4I1, NDUFA8, RPS20, RPL7A, TRPV4, RPL37A,
IFT43, PFDN5, RPS28P7, NDUFA6, SF3B5, CIITA, PPP1R7, RPS7, ORMDL2, SARNP, SDSL, NUDC, TMEM242, GSTZ1, DNTTIP1, PITHD1, SF3B6, COX14, PYM1, FRG1, RP11-577H5.5, FAM174B, NIF3L1, RPL39, NUDT2,
SNRPD2, RPL13A, CCL26, CAPG, TRNAU1AP, RPLP0, DPCD, ABCC6, SLIRP, PSMD8, AL513523.1, ANAPC16, SNRNP40, PRDX4, DNAJC1, RPL35, PSMB1, RPS18, RPS6, GSTA4, TSG101, NENF, AAMP, UCK1, SELENOW,
S100A3, PSMG3, ZNHIT1, COX6B1, AC004754.3, ZNF517, RPL26, RPS19, RPS5, DYNLL1, VPS25, EEF1B2, TXN, RP11-408P14.1, EDF1, PSMB3, SERPINB6, ORAI2, PRDX5, RPL9P8, RPS24, RPL21, PPP1R14B, RPS8, RPSA

Study: GSE117620
